Gene set: Ketocholesterol
Species: Homo sapiens
Database: Enrichr library LINCS L1000 Chem Pert Consensus Sigs
Set type: genes differentially expressed after treatment with a drug or compound
Resource: https://maayanlab.cloud/sigcom-lincs/#/Download

Up-regulated or higher (248):
AQP9, GPX7, AGR2, HEBP2, LHX2, SLC25A15, FHL1, COX7B, UBE2C, SLN, MUC5B, KLHDC2, CP, CD3D, PUDP, CHN2, CLIC3, NCOA1, CHMP3, GMFG, CDA, MSX1, RASA4, ENC1, GNA11,
S100P, SRP72, IRF1, MMP9, SERPINA1, FEZ2, ITM2A, ANXA3, STXBP2, COQ8A, XAF1, LXN, TBC1D1, N4BP2L2, NRCAM, ASS1, PTGDS, GPSM3, DHTKD1, ASPN, MPHOSPH8, RAB15, VAMP8, LYRM2, SUV39H1,
PSMB4, CRISP3, NT5C2, GSTO1, PDLIM3, LYPD1, MRPL22, PRKCQ, TNNT1, GNAS, CLIC1, TXNL4B, CCDC22, CD14, PLBD1, ACTN2, DMXL2, SKAP2, ZNF32, HOMER1, TYROBP, CKB, CYBA, ENTPD1, TAX1BP3,
LTF, ACSL5, WDR45, THYN1, TNNC1, CCNG1, RFXANK, MMP11, CAMK2G, CEACAM6, CXCL8, MITF, KRT19, CRK, MCTP1, ALOX5AP, CXCL3, GUK1, HOPX, TPRKB, DYSF, FAM8A1, TIMM8B, CDC42SE1, ESD,
POLR2I, KIAA0753, PRPS2, ANXA4, MMP7, TUBD1, CORO1B, PRR5, S100A9, CLEC5A, NDUFS8, TALDO1, DES, TNIP1, CD320, PLN, TRAPPC4, CTBP1, RHOF, TBX2, C5AR1, IER5, VAT1, ANXA1, ACTA2,
TOR1A, S100A11, SPARCL1, PDGFC, FOXF2, CAP2, MRPL57, TATDN2, ATIC, UGP2, ANKRD49, ATP5MG, TNFSF10, PITPNM1, ATP5F1D, TARBP1, ZIC1, FGFR3, RPL36, LCN2, MGP, S100A8, MTA1, COG7, SMYD2,
RREB1, JMJD6, AFG2B, MET, GALC, USP13, DGKZ, VPS28, TTN, STUB1, ORM1, ATP6V1D, CSDE1, FCN1, HTATIP2, MGLL, SDHD, FBXL5, CLNS1A, DLC1, PRKCH, MSRB2, MTIF2, MAN2A1, FXYD5,
IFITM1, MICAL2, PAX6, MLPH, TRIP6, ZKSCAN1, SLPI, SVIL, ATXN1, TSPAN4, TNNC2, IL32, MECOM, CD58, RBM34, MDK, OPHN1, ASAP2, ATP5F1E, ENDOG, RAMP1, ANXA11, RGS10, TNNI1, SLC35F2,
PREB, PALLD, NCF4, MRPS18B, CADM1, RRAGD, TGM2, DPP8, CAPN3, LMO2, HPRT1, GYG1, HBB, BCAS3, TRIM14, SLC39A8, DKK1, PRKCB, VWF, DMD, ZNF394, PODXL, HDDC2, TOMM20, ITPKB,
ARPC3, FCGR3B, UXT, TMEM158, SORL1, TACC1, SERPINB1, SERPING1, CNR1, MKNK2, RSL1D1, TNFRSF12A, IRS1, ADGRE5, POLR1D, FNBP1, TPD52L2, PHIP, ADRM1, CYB5R1, BAG2, GPM6A, NMRK1

Down-regulated or lower (247):
ACACA, ACKR4, ACLY, ADAMTS5, ADIPOQ, ADIRF, AGTR1, AHNAK, AKAP12, ANKRD12, APOD, ARF3, ASCL1, AZGP1, BACH2, BANK1, BBOX1, BICC1, BIRC3, BLNK, BTG1, C1RL, CALML3, CANX, CCN2,
CCN3, CCND2, CCR7, CD36, CD9, CEMIP, CERS4, CLCA2, CNN3, COL11A1, COL14A1, COMP, COXFA4L2, CPB1, CRABP2, CREB3L2, CREB5, CRYBG1, CST6, CSTA, CTNND1, CWH43, CYB5A, CYP4B1, CYP51A1,
DAB2, DACH1, DCLK1, DHCR24, DHCR7, DLL3, DOCK10, DPP4, DPYSL3, DSC3, DSE, EDNRB, EIF5A, ELOVL5, ENPP2, EPB41L1, EPHA3, EREG, ESRP1, ETNK1, ETV1, EXT1, FADS2, FAM110B, FARP1,
FASN, FBN2, FBXL2, FBXL7, FBXO2, FCER1A, FCGR2B, FCRL2, FKBP1B, FLG, FSD1, G3BP1, GAS1, GATM, GOLT1B, GSDMB, GSN, GSTA1, HAVCR1, HELLS, HLA-DOB, HLA-DQA1, HMGB3, HMGCR, HMGCS1,
HMOX1, HOXC6, HPGD, HSPA6, HSPA9, IDI1, IFNGR1, INSIG1, IRF8, ISL1, KAZN, KHDRBS3, KIF1B, KIF5C, KLK5, KLK7, KRAS, KRT14, KRT5, KRT6A, L1CAM, LAMA4, LGALS2, LIMA1, LPAR1,
LRP2, LRRC40, LTB, MAGI2, MAP7, MARCKS, MATN2, MCTP2, MED1, MELK, MEOX2, MIA, MPZL1, MS4A1, MSMB, MSMO1, MT1E, MTHFD2, NAT1, NAV2, NDNF, NETO2, NFASC, NGFR, NNMT,
NOVA1, NPEPL1, NPIPB3, NSDHL, NTRK2, NTS, PANK3, PATJ, PAX5, PCGF2, PCK1, PCLO, PDE4B, PDGFD, PDK4, PEG10, PELI1, PFKFB3, PGAM1, PGRMC2, PIP, PIP4K2B, PKM, PKP2, PLXNB1,
PRKAR2B, PSMD3, PTGDR, PTN, PTPRE, RAB14, RAD23B, RALGPS1, RAP2A, RECQL, RET, RNF128, RNF138, RYBP, S100A7, SACS, SC5D, SCD, SCGB1D2, SCGB2A2, SCN3A, SCPEP1, SEMA5A, SEMA6A, SERPINB2,
SERPINB3, SERPINB4, SERPINB9, SFRP1, SGCE, SGK1, SHB, SHC1, SLC1A1, SLC23A2, SLC31A1, SLC38A1, SLC39A6, SLC43A3, SLC4A7, SMCO4, SNTB1, SPRR1B, SPTSSA, SQLE, STMN2, SVEP1, SWAP70, SYBU, TAF15,
TBC1D9, TBL1XR1, TCF12, TCL1A, TFF3, TFPI2, TGFBR2, THBS2, TMEM45A, TNC, TOX3, TRIM22, TSPAN1, TUBB2A, TUSC3, TWIST1, UCHL1, UGT2A3, VCAM1, VCP, WLS, ZNF750
